Organism: Homo sapiens
Source: Harmonizome dataset CM4AI KOLF21J CRISPRi Gene Perturbation Atlas
Set type: gene perturbation
Association: gene-gene perturbation associations by differential expression of gene A following perturbation of gene B
Measurement: gene expression by RNA-seq

Increased expression (252):
SLC6A1, OR2J3, KCNJ1, PTH2, PAX2, NFAM1, FNDC7, NUGGC, PBOV1, TAL2, ARHGEF15, C11orf87, FFAR4, AZGP1, OSGIN1, SLC6A2, MAP3K7CL, DUXB, NPPB, ENTHD1, FGL2, ADRB2, MUC1, EPPIN, GABBR2,
HORMAD2, ADGB, OXTR, VCX, AIPL1, RNF39, TNFSF4, PRR29, RPH3A, ABCA4, LOC102724877, FAM81B, RASGRF1, PSD2, LGALS2, TAS2R19, BFSP2, RPL3L, LRRC10B, RGPD4, EHBP1L1, TTLL9, F2, TMEM82, INSIG1,
NUDT18, NPIPA8, MMP20, ISLR2, LRTM3, CFAP97D1, MSANTD5, CCN6, SMIM38, VSIR, IRAG2, SELE, GBP4, SOHLH1, SPI1, SPRR2D, CFAP206, H2BW2, MUCL3, SPMIP10, LOC114841035, SPATA31H1, IRF2-DT, LIPT2-AS1, CIMAP1B,
LOC124903233, LOC122455342, INSYN1, GREP1, TMEM238L, PKD2L1, APOBEC3H, TMEM236, IL31RA, THPO, DSG1, C5orf52, LOC124906892, SVEP1, PCDHA1, IL12RB1, P2RY8, FGF22, TPTE, GZMM, SLC45A2, C1QTNF9B, TMPRSS6, TMPRSS3, OR1C1,
WNT16, SMTNL1, MAGIX, ABO, ASIC4, OOSP1, CELA2A, DNAJC5G, TTC9B, ERICH3, MRLN, SST, FDFT1, LRCOL1, APOB, PRPH, FBXO39, SLC25A52, SPEF1, STAB2, NGFR, RBM24, CALML6, PDCD1LG2, MC5R,
CTSS, FBXO40, RGS11, C18orf63, TBXA2R, MAMLD1, HKDC1, PCDHGA4, SHISA8, WFDC9, WFDC6, KLF1, IL19, HSPA1L, TEKT5, CYSLTR1, SYNE3, LIME1, LHX2, P2RX3, LRTM2, ABCA10, PLGLB1, RAD9B, C2orf81,
SOX30, C17orf78, LAMB4, GCM2, ARHGAP40, PLA2G2C, ZPLD1, IL17B, CHRDL2, CLEC2A, IRX1, PPP5C, SPINT4, RIIAD1, PSTPIP1, BHLHA15, ZNF396, LRIG2, FLRT3, GCGR, RTN4RL1, PTCRA, SLITRK1, EPN3, ERVV-1,
LAMP5, LHX5, ADAP2, RASA4, KCNH3, HTR4, CCDC166, TMEM45B, UBE2V2, CARD14, ENTPD1, SNCB, CAMK1G, CCNG2, ZSCAN10, FAABTP, ACAP2, HMGCS1, EFNA2, INSC, DENND2A, GCDH, RIN1, PLEC, ZBTB26,
MSMO1, RHBDD1, APOO, NUDCD3, MMD2, NOD2, KCNH4, NMT2, TAP2, CERS4, L3MBTL4, MLF2, COPE, PEG10, CHRND, ACSS2, NT5C, TMEM161B, KDM6A, ZBTB16, ABCD1, MAPKAPK5, ZNF746, ARL3, CYP2J2,
CYP26A1, RIOK3, IK, MTUS2, SQLE, ARHGAP39, RRAGC, ZBTB14, TRIM36, ALAS1, CNTN4, FZD7, GABRA1, DKK3, REPIN1, BRF1, CACNG8, YAP1, STK32A, TMEM102, LRR1, TAF1A, MEGF10-DT, SBSPON, ZNF121,
TMEM39A, SLC35F4

Decreased expression (125):
- NANP (N-acetylneuraminic acid phosphatase)
- POLR2J2 (RNA polymerase II subunit J2)
- ACAP3 (ArfGAP with coiled-coil, ankyrin repeat and PH domains 3)
- SLC35C1 (solute carrier family 35 member C1)
- KCNJ14 (potassium inwardly rectifying channel subfamily J member 14)
- ABI3BP (ABI family member 3 binding protein)
- LAT (linker for activation of T cells)
- SPMIP8 (sperm microtubule inner protein 8)
- PCSK2 (proprotein convertase subtilisin/kexin type 2)
- COL28A1 (collagen type XXVIII alpha 1 chain)
- SOCS6 (suppressor of cytokine signaling 6)
- DHFR (dihydrofolate reductase)
- TOMM40L (translocase of outer mitochondrial membrane 40 like)
- ITPKA (inositol-trisphosphate 3-kinase A)
- ARHGAP15 (Rho GTPase activating protein 15)
- HSPB2 (heat shock protein family B (small) member 2)
- SERPIND1 (serpin family D member 1)
- CCDC74B (coiled-coil domain containing 74B)
- SPAG4 (sperm associated antigen 4)
- ADRA1A (adrenoceptor alpha 1A)
- ANXA1 (annexin A1)
- NPPC (natriuretic peptide C)
- SLC6A3 (solute carrier family 6 member 3)
- SLC16A8 (solute carrier family 16 member 8)
- MYCT1 (MYC target 1)
- SMC1B (structural maintenance of chromosomes 1B)
- FLT3LG (fms related receptor tyrosine kinase 3 ligand)
- SLC44A4 (solute carrier family 44 member 4)
- TMC8 (transmembrane channel like 8)
- CYP27B1 (cytochrome P450 family 27 subfamily B member 1)
- ULBP3 (UL16 binding protein 3)
- KCNAB3 (potassium voltage-gated channel subfamily A regulatory beta subunit 3)
- IL17D (interleukin 17D)
- OR52A5 (olfactory receptor family 52 subfamily A member 5)
- GATA3 (GATA binding protein 3)
- CERS3 (ceramide synthase 3)
- CXCR2 (C-X-C motif chemokine receptor 2)
- MYH2 (myosin heavy chain 2)
- CTXN1 (cortexin 1)
- CFAP61 (cilia and flagella associated protein 61)
- OTOA (otoancorin)
- ARL9 (ARF like GTPase 9)
- CDH17 (cadherin 17)
- INCA1 (inhibitor of CDK, cyclin A1 interacting protein 1)
- NIBAN3 (niban apoptosis regulator 3)
- FYB2 (FYN binding protein 2)
- CATSPERQ (catsper channel auxiliary subunit theta)
- SERPINA5 (serpin family A member 5)
- FAM209A (family with sequence similarity 209 member A)
- PLLP (plasmolipin)
- ESYT3 (extended synaptotagmin 3)
- RASSF4 (Ras association domain family member 4)
- RABL3 (RAB, member of RAS oncogene family like 3)
- STAR (steroidogenic acute regulatory protein)
- ATP4A (ATPase H+/K+ transporting subunit alpha)
- R3HDM1 (R3H domain containing 1)
- EFCAB7 (EF-hand calcium binding domain 7)
- FRAT1 (FRAT regulator of Wnt signaling pathway 1)
- PNPLA5 (patatin like domain 5, triacylglycerol lipase)
- ZNF140 (zinc finger protein 140)
- OCIAD2 (OCIA domain containing 2)
- FAM117A (family with sequence similarity 117 member A)
- KBTBD12 (kelch repeat and BTB domain containing 12)
- C6orf52 (chromosome 6 open reading frame 52)
- NLRP2 (NLR family pyrin domain containing 2)
- RHBDF1 (rhomboid 5 homolog 1)
- PAQR9 (progestin and adipoQ receptor family member 9)
- NAALAD2 (N-acetylated alpha-linked acidic dipeptidase 2)
- PAQR8 (progestin and adipoQ receptor family member 8)
- C19orf44 (chromosome 19 open reading frame 44)
- ZNF223 (zinc finger protein 223)
- LRRC75B (leucine rich repeat containing 75B)
- ZNF224 (zinc finger protein 224)
- NDUFA11 (NADH:ubiquinone oxidoreductase subunit A11)
- NIN (ninein)
- SPPL3 (signal peptide peptidase like 3)
- ELOC (elongin C)
- MAML2 (mastermind like transcriptional coactivator 2)
- AIFM2 (AIF family member 2, ferroptosis suppressor)
- OGFOD2 (2-oxoglutarate and iron dependent oxygenase domain containing 2)
- NFKB2 (nuclear factor kappa B subunit 2)
- HPCA (hippocalcin)
- ZNF112 (zinc finger protein 112)
- FAM162B (family with sequence similarity 162 member B)
- ERICH2 (glutamate rich 2)
- UTP15 (UTP15 small subunit processome component)
- PCDHA9 (protocadherin alpha 9)
- HYAL1 (hyaluronidase 1)
- ZNF655 (zinc finger protein 655)
- MITF (melanocyte inducing transcription factor)
- CNOT7 (CCR4-NOT transcription complex subunit 7)
- RELT (RELT TNF receptor)
- DCTN2 (dynactin subunit 2)
- SETBP1 (SET binding protein 1)
- DPYD (dihydropyrimidine dehydrogenase)
- TULP4 (TUB like protein 4)
- RAPH1 (Ras association (RalGDS/AF-6) and pleckstrin homology domains 1)
- TPK1 (thiamin pyrophosphokinase 1)
- SLC27A5 (solute carrier family 27 member 5)
- CHAF1A (chromatin assembly factor 1 subunit A)
- ACTG1 (actin gamma 1)
- KLHL42 (kelch like family member 42)
- UBE2E1 (ubiquitin conjugating enzyme E2 E1)
- INAVA (innate immunity activator)
- ZC3H12B (zinc finger CCCH-type containing 12B)
- LYRM2 (LYR motif containing 2)
- INTS7 (integrator complex subunit 7)
- TAFA4 (TAFA chemokine like family member 4)
- RAB5IF (RAB5 interacting factor)
- PTP4A3 (protein tyrosine phosphatase 4A3)
- SELENOW (selenoprotein W)
- TMEM67 (transmembrane protein 67)
- NEDD9 (neural precursor cell expressed, developmentally down-regulated 9)
- MRPL4 (mitochondrial ribosomal protein L4)
- SEC61G (SEC61 translocon subunit gamma)
- TAF15 (TATA-box binding protein associated factor 15)
- POLD3 (DNA polymerase delta 3, accessory subunit)
- WRAP73 (WD repeat containing, antisense to TP73)
- DMAC1 (distal membrane arm assembly component 1)
- TMEM26 (transmembrane protein 26)
- LZTR1 (leucine zipper like post translational regulator 1)
- NRTN (neurturin)
- SNRPE (small nuclear ribonucleoprotein polypeptide E)
- SNF8 (SNF8 subunit of ESCRT-II)
- GPSM1 (G protein signaling modulator 1)

Set: MMAB
methylmalonic aciduria (cobalamin deficiency) cblB type. This gene encodes a protein that catalyzes the final step in the conversion of vitamin B(12) into adenosylcobalamin (AdoCbl), a vitamin B12-containing coenzyme for methylmalonyl-CoA mutase. Mutations in the gene are the cause of vitamin B12-dependent methylmalonic aciduria linked to the cblB complementation group. Alternatively spliced transcript variants have been found. [provided by RefSeq, Apr 2011] (NCBI Entrez Gene Database, 326625)
